LENALIDOMIDE
Homo sapiens, PTMsigDB

Category: PERT-P100-DIA

Proteins with sites that go up (2):
- NUP214 (nucleoporin 214): S1023 up
- RPL12 (ribosomal protein L12): S38 up

Proteins with sites that go down (3):
- FAM76B (family with sequence similarity 76 member B): S193 down
- THRAP3 (thyroid hormone receptor associated protein 3): S253 down
- EIF4A3 (eukaryotic translation initiation factor 4A3): S12 down
